# GSE82032 3 V 5 TRAMETINIB HUMAN

Organism: Homo sapiens
Source: Enrichr library RummaGEO DrugPerturbations 2025
Set type: genes differentially expressed after treatment with a drug or compound
Resource: https://rummageo.com/

Up-regulated or higher (1372):
AASDH, ABCA10, ABCA5, ABCA7, ABCB10, ABCC10, ABCC5, ABCD1, ABCD3, ABCD4, ABHD15, ABHD17B, ABHD3, ABHD4, ABHD5, ABI1, ABLIM2, ABTB2, ACAA1, ACAD10, ACAP2, ACD, ACER2, ACP2, ACSL3,
ACTL10, ACVR1C, ACVR2A, ACYP2, ADAM22, ADAMTS17, ADAMTSL4, ADARB1, ADI1, ADM, ADRB2, AFF1, AFG3L2, AFMID, AFTPH, AGRN, AHCYL2, AHI1, AHNAK2, AHR, AK1, AK3, AKAP13, AKTIP, ALAD,
ALCAM, ALDH1A3, ALDH3A2, ALDH3B1, ALDOC, ALG12, ALG2, ALPP, ALS2, ALS2CL, AMFR, ANGEL1, ANKRD13A, ANKRD42, ANKRD46, ANOS1, ANXA2, ANXA4, AP1S3, APLP2, APMAP, AQP3, ARAP2, ARHGAP28, ARHGAP29,
ARHGAP4, ARHGAP42, ARHGEF3, ARIH1, ARL4D, ARL6, ARLN, ARMCX3, ARMH4, ARRDC3, ARSA, ASAH1, ASB16, ASIC3, ASL, ASMTL, ATF3, ATF5, ATF6, ATOSA, ATOSB, ATP1B3, ATP2B1, ATP6AP1, ATP6AP2,
ATP6V0A1, ATP6V0D1, ATP6V1A, ATP6V1C2, ATP8B1, ATRN, ATXN7L3B, AVPI1, B2M, B4GALT1, BACE1, BAG1, BAIAP2, BAIAP2L2, BASP1, BBLN, BBS4, BCAS3, BCL2L11, BCL3, BCL6, BECN1, BEND6, BEST1, BET1L,
BEX5, BMP1, BMP3, BMP4, BNIP3L, BORCS6, BPHL, BRD2, BRK1, BSCL2, BSDC1, BTG1, C11orf71, C19orf73, C1GALT1C1, C1orf116, C1orf226, C2CD2L, C2orf42, C2orf68, C2orf92, C3AR1, C5orf24, C5orf47, C6orf132,
C6orf47, C6orf89, C9orf72, C9orf78, CACFD1, CADM1, CADM2, CALCOCO1, CALCOCO2, CALM1, CAMK2D, CAPN7, CAPRIN2, CAPZA2, CARHSP1, CASP9, CATSPERG, CAVIN1, CBFA2T2, CCDC102B, CCDC126, CCDC127, CCDC186, CCDC196, CCDC32,
CCDC6, CCDC69, CCL13, CCN3, CCNL1, CCNYL1, CCPG1, CCS, CD164, CD24, CD302, CD46, CD55, CD59, CD7, CD81, CDC42BPA, CDKN2AIP, CDKN2B, CDR2L, CEACAM19, CEBPD, CEMIP2, CEP85L, CERT1,
CFAP70, CFAP96, CHKA, CHMP1B, CHORDC1, CHPF, CHPF2, CHRM3, CHST2, CHTOP, CIB4, CITED2, CLIC3, CLIP3, CLN5, CLN8, CLSTN2, CLTB, CLU, CMA1, CMTM4, CNFN, CNNM3, CNNM4, CNOT12,
CNOT4, COG2, COL11A2, COL18A1, COL20A1, COL5A1, COLEC11, COLQ, COMMD3, COQ4, COX19, CPA4, CPE, CPEB2, CPLANE1, CPNE1, CPNE3, CPNE8, CREG1, CRELD1, CRTAC1, CRY2, CRYBG3, CSAD, CSRNP1,
CSRNP2, CTBS, CTIF, CTNNA1, CTNND1, CTNS, CTR9, CTSA, CTSL, CUL9, CXADR, CYB561D1, CYB5R1, CYP1B1, CYP2A6, CYP2R1, CYP46A1, CYP7B1, DAGLB, DCAF5, DCXR, DDIT4, DDX3X, DEGS1, DENND2C,
DENND3, DENND4A, DENND4C, DENND5B, DEPDC7, DGAT1, DGCR2, DGKQ, DHX32, DHX36, DIPK2A, DISP1, DISP3, DMXL2, DNAJB2, DNAJB4, DNAJB9, DNAJC1, DNAJC16, DNAJC6, DNHD1, DOCK5, DOP1B, DSC3, DSEL,
DSG2, DTD2, DTX3L, DUSP18, DYNC1LI2, DYNLT1, DYRK3, EDA, EDEM1, EDEM3, EDIL3, EEF2K, EFCAB12, EFL1, EFNA1, EFNB2, EFR3B, EGFL7, EGLN1, EHD2, EID1, EIF1B, EIF2AK3, EIF4A3, EIF4G3,
ELAPOR2, ELF3, ELL3, ELMO2, ELOF1, ELOVL7, EMC10, EML6, ENOX1, ENOX2, ENPP1, ENPP5, EPAS1, EPB41L5, EPHX1, EPHX2, EPM2AIP1, EPPK1, EPS15, EPS8, ERBIN, ERCC6, ERICH2, ERICH5, ERLEC1,
ERN1, ERO1B, ERP44, ESYT2, ETFRF1, ETNK1, ETS2, EXOC3, EXOC6B, EXOC8, EXOSC6, EXT1, EZR, F8A1, FAHD2B, FAM114A1, FAM117B, FAM120B, FAM120C, FAM149B1, FAM161B, FAM162A, FAM174A, FAM220A, FAM222A,
FAM228B, FAM234A, FAM241A, FAM53C, FAM89B, FAM8A1, FBH1, FBXL5, FBXO21, FBXO3, FBXO30, FBXO32, FEM1C, FGFR1, FIG4, FKBP15, FKBP7, FLACC1, FLAD1, FNBP1, FNBP1L, FOSL2, FOXD1, FOXO1, FOXO3,
FSTL3, FTCDNL1, FTH1, FTL, FUCA1, FYN, FZD9, GAA, GALNT10, GAPDH, GAREM1, GATA6, GATM, GBA1, GCC1, GCDH, GCH1, GCLC, GDE1, GDPD1, GDPGP1, GFOD2, GGPS1, GIT2, GLCCI1,
GLCE, GLG1, GLRB, GLRX2, GLTPD2, GM2A, GMCL1, GNPTG, GNS, GOLM1, GOLPH3, GOLPH3L, GPATCH2, GPC1, GPHRB, GPR155, GPRC5A, GPRIN2, GPS2, GREB1L, GRHL2, GRN, GSK3B, GSTA4, GSTK1,
GTF3C1, GUSB, GVQW3, H1-0, H1-2, H2AC11, H2AC19, H2AC25, H2AC4, H2AC6, H2AJ, H2BC11, H2BC12, H2BC15, H2BC21, H2BC26, H2BC4, H2BC5, H3-3B, H3C7, H4C15, HABP4, HACD2, HADHA, HADHB,
HAPSTR1, HEATR4, HEATR5A, HEATR5B, HEBP1, HERC4, HERPUD1, HES6, HEXIM1, HGSNAT, HIBADH, HIF1AN, HLA-B, HLA-C, HLA-E, HMGCL, HMGCLL1, HMOX1, HOMER1, HOMER2, HPS5, HPSE, HRK, HS2ST1, HS6ST3,
HSD11B1L, HSPA1A, HSPA1B, HTATIP2, HTR1D, HYCC1, ID1, ID2, ID3, IDH1, IDS, IER2, IER5L, IFFO2, IFI30, IFITM1, IFT20, IFT70A, IGFBP2, IGSF9, IL11RA, IL13RA1, IL6ST, ILRUN, IMPDH2,
INA, INAFM1, INAFM2, ING1, INPP5A, INPP5F, INTS12, INTS4, INTS5, IP6K2, IPO13, IQCN, IQSEC2, IRF1, IRF7, ISCA1, ITFG1, ITGA3, ITM2B, ITPKC, ITPR1, ITSN1, IZUMO4, JAK1, JARID2,
JDP2, JUN, JUND, KANK1, KANSL3, KAT2B, KATNIP, KCNC3, KCNK15, KCTD11, KCTD13, KCTD21, KDM2A, KDM3A, KDM4A, KDM4B, KDM4C, KDM6A, KDM7A, KDSR, KIAA0319L, KIAA0513, KIAA1191, KIAA1614, KIAA1958,
KIDINS220, KIF13B, KIF21A, KIF3A, KITLG, KIZ, KLF10, KLF3, KLF4, KLF5, KLHDC1, KLHL12, KLHL20, KLHL22, KLHL25, KLHL7, KLHL8, KLK5, KRCC1, KRT14, KRT16, KRT17, KRT18, KRT19, KRT8,
KSR1, L3MBTL1, LACC1, LACTB, LACTB2, LAGE3, LAMA5, LAMB3, LAMC1, LAMP1, LAMP2, LAPTM4A, LATS2, LCA5L, LGALS3, LGMN, LGR6, LHPP, LIPT1, LLGL2, LMBRD2, LMLN, LMNB2, LMTK3, LNPK,
LNX2, LPCAT1, LRP11, LRPAP1, LRRC10B, LRRC57, LRRC8E, LTA4H, LURAP1L, LUZP1, LY6G6C, LYRM9, LYSET, LZTS3, MACROD2, MAFA, MAFB, MAN2A1, MAN2B1, MAN2B2, MANBA, MAP1LC3B, MAP3K8, MAP7, MAP9,
MAPKBP1, MAPRE2, MAPRE3, MARCHF3, MARCHF6, MARCKSL1, MARVELD3, MAST2, MAST4, MATN2, MAVS, MB21D2, MCL1, MCOLN1, MCRIP1, MED19, MED26, MED29, METAP1, METAP2, METRN, METTL25B, MEX3B, MFN1, MFSD11,
MFSD12, MGST3, MIA3, MICA, MICALL2, MIDN, MIEN1, MIMS2, MINK1, MINPP1, MISP, MKNK1, MKNK2, MKRN1, MLH3, MLLT3, MLYCD, MMP15, MMP17, MMP24, MMP24OS, MOB3C, MOGS, MORC2, MORC3,
MOSPD1, MPHOSPH8, MPP7, MPV17, MPZL1, MPZL3, MRFAP1L1, MRPS6, MRTFA, MTFR1L, MTHFR, MTM1, MTMR3, MTMR9, MTUS1, MTUS2, MUC1, MVP, MXD1, MYD88, MYL12B, MYLIP, MYO18B, MYO1B, MYO1D,
MYO1E, MYO6, MYRFL, NAAA, NABP1, NADSYN1, NAGK, NANOS1, NATD1, NBEAL2, NBPF11, NCBP2, NCKAP5L, NCOA3, NCOA4, NDEL1, NDFIP1, NDST2, NDUFA2, NDUFV3, NECTIN1, NEK9, NEO1, NFATC3, NFE2L1,
NFIA, NFKBIZ, NFX1, NGLY1, NHLRC1, NHSL2, NHSL3, NIT2, NKIRAS1, NLN, NMRK1, NMT2, NOS1AP, NPC1, NPC2, NPEPPS, NPHP3, NPIPB15, NPLOC4, NPNT, NPTXR, NQO1, NR3C2, NR4A2, NR4A3,
NR6A1, NRBF2, NRBP1, NSF, NTN5, NUTM2E, OAZ1, OCEL1, OGA, OGDH, OPHN1, OPN3, ORMDL2, OS9, OSBPL10, OSBPL9, OSTF1, OTUD1, OTUD7A, OTUD7B, OXSR1, P3H1, P4HA1, PABIR1, PABPC1,
PAFAH2, PAIP2B, PALLD, PARD3B, PBXIP1, PCDH1, PCNX2, PCSK5, PCYOX1, PDCD6, PDE4DIP, PDE5A, PDE6D, PDGFD, PDLIM1, PDZD8, PEAK1, PEPD, PERP, PEX11B, PFN4, PGRMC2, PHF20, PHKA1, PHKG2,
PHOSPHO2, PHYH, PIAS1, PIEZO1, PIGF, PIGG, PIGH, PIGM, PIGX, PIK3C2B, PIK3R1, PIK3R3, PIKFYVE, PIM2, PINK1, PIP5K1B, PITHD1, PITPNA, PJA2, PKNOX2, PLA2G15, PLCB4, PLCD1, PLCD3, PLCG2,
PLD2, PLD3, PLD4, PLEKHA1, PLEKHA3, PLEKHM1, PLGLB1, PLIN1, PLK2, PLPP1, PLXNA3, PNMA1, PNPLA2, PNPLA6, PNPLA8, PNRC1, POGZ, POLG2, POLR2A, POLR3GL, POMZP3, PORCN, POU3F1, POU5F1B, PPDPF,
PPL, PPM1D, PPP1R12B, PPP1R13B, PPP1R2, PPP1R21, PPP1R3D, PPP2R5A, PPP3CA, PPTC7, PRAF2, PRDX5, PREPL, PRKAG1, PRKCSH, PRKD2, PRKRA, PRNP, PROC, PRPF38B, PRRG1, PRRG4, PRSS8, PSD4, PSEN1,
PSEN2, PSKH1, PSME1, PTGES, PTGES2, PTK2B, PTPN6, PTPRA, PTTG1IP, PYGL, PYGO2, QPCT, QSOX1, QTMAN, RAB11FIP4, RAB21, RAB25, RAB30, RAB32, RAB5B, RABGAP1, RABGAP1L, RABL2A, RABL2B, RALGAPA1,
RALGAPA2, RANBP10, RAPGEF2, RASEF, RASL11A, RASSF10, RB1CC1, RBCK1, RBM47, RCBTB2, RDH10, REEP6, REL, RELL1, REPS1, RETREG2, RETREG3, RETSAT, REXO2, RGS10, RHOB, RHOV, RIC1, RIMKLA, RIN2,
RIOK3, RIPK1, RMC1, RMND5A, RNASEH2A, RNASET2, RNF103, RNF114, RNF123, RNF128, RNF141, RNF146, RNF19A, RNF216, RNF227, ROPN1L, RPAIN, RPL17-C18orf32, RPS27L, RPS6KA2, RRAS2, RRM2B, RSAD1, RSPH3, RTF1,
RTL8C, RUBCN, RUFY1, RUSF1, RXYLT1, RYBP, S100P, SAMHD1, SAR1B, SARAF, SAXO4, SBDS, SCAMP2, SCAND1, SCARB2, SCN3B, SCN9A, SCPEP1, SDC4, SDCBP, SDCBP2, SDF2, SDR39U1, SEC14L2, SEC22A,
SEC22B, SEC31B, SECISBP2L, SECTM1, SEL1L3, SELENOT, SEMA6C, SENP5, SEPHS2, SERINC1, SERINC3, SERINC5, SERP1, SERPINB1, SERPINI1, SERTAD1, SERTAD2, SERTAD3, SESN1, SFTPA2, SFXN3, SGMS1, SGMS2, SGTB, SHOC2,
SHTN1, SIAE, SIDT2, SIK2, SIK3, SIL1, SIPA1L2, SIRT1, SIRT2, SIRT4, SLAIN1, SLC10A2, SLC12A4, SLC16A2, SLC17A5, SLC19A2, SLC22A14, SLC22A23, SLC22A5, SLC23A1, SLC25A27, SLC25A30, SLC25A4, SLC2A13, SLC30A1,
SLC30A4, SLC33A1, SLC35A1, SLC35D1, SLC38A10, SLC38A2, SLC39A8, SLC39A9, SLC41A1, SLC46A1, SLC49A4, SLC50A1, SLC5A3, SLC60A2, SLC66A3, SLC67A2, SLC6A8, SLC8B1, SLC9A1, SLFN5, SLIT2, SLPI, SMPDL3B, SNAP23, SNAPIN,
SNRK, SNTB2, SNX18, SNX19, SNX25, SNX29, SOWAHB, SOWAHC, SOX13, SP8, SPECC1, SPECC1L, SPG7, SPIRE1, SPIRE2, SPOCK2, SPRYD3, SPTAN1, SQSTM1, SRD5A1, SRD5A3, SRGAP2, SRPK2, SRRM2, SSR4,
STAT2, STAT3, STAT5A, STAU1, STIM2, STIMATE, STK32C, STOM, STOX2, STRADA, STRADB, STRIP1, STX12, STX16, STX17, STX3, STX7, STX8, STXBP1, STXBP3, SUFU, SUN1, SURF1, SUSD6, SYNJ2BP,
SYNPO, SYP, SYTL2, TACSTD2, TANGO2, TAPBPL, TARS3, TAX1BP1, TAX1BP3, TBC1D16, TBC1D2, TBC1D20, TBC1D9, TBCC, TBCCD1, TBCK, TCAF2, TCF25, TCHH, TCHHL1, TCP11L1, TCTA, TDRKH, TEKTIP1, TENM3,
TENT4B, TENT5A, TENT5B, TENT5C, TERF2IP, TEX2, TFAP2A, TGFBR2, TGFBR3, TGOLN2, THADA, THAP8, THEM4, THNSL1, TIMP2, TINAGL1, TINF2, TIPARP, TJP1, TLCD1, TLL2, TM7SF2, TMC4, TMCC3, TMED5,
TMEM106B, TMEM115, TMEM127, TMEM131L, TMEM132B, TMEM150A, TMEM165, TMEM178A, TMEM179B, TMEM184B, TMEM187, TMEM192, TMEM242, TMEM256, TMEM50A, TMEM50B, TMEM53, TMEM59, TMEM63B, TMEM64, TMEM65, TMEM86A, TMEM87B, TMOD3, TMTC2,
TMX4, TNFAIP1, TNFRSF1A, TNFSF4, TNK1, TOGARAM1, TOLLIP, TOM1, TOPORS, TOR1AIP1, TOR1AIP2, TP53I3, TP53INP2, TPBG, TPCN1, TPRA1, TPRG1L, TRAF4, TRAK2, TRAM1, TRAM2, TRAPPC4, TRAPPC6B, TRAPPC9, TREX1,
TRIM29, TRIM36, TRIM4, TRIM56, TRIM62, TRIM73, TRNP1, TRPC1, TRPM4, TRPV1, TSC22D1, TSC22D2, TSGA10, TSHZ1, TSPAN1, TSPAN10, TSPAN31, TSPYL4, TTC3, TTC39C, TTC7A, TTLL1, TTPAL, TUBGCP5, TUFT1,
TUG1, TUT7, TXNDC16, TXNRD3, UBAP2, UBC, UBE2D1, UBE2D4, UBE2E2, UBE2G1, UBE2J1, UBE4A, UBLCP1, UBQLN2, UBR2, UBR3, UBTD2, UGGT2, ULK1, ULK4, UNC119B, UNC5B, UNC79, UNC93B1, UPP2,
UROS, USP15, USP20, USP38, USP45, USP47, USP53, UXS1, VAMP5, VAT1, VGLL3, VGLL4, VIPAS39, VMAC, VPS16, VPS18, VPS26B, VPS33B, VPS39, VPS53, VPS8, VSIG10, VSIG2, VSIR, VWA5A,
WASHC2A, WASHC4, WDR27, WDR47, WDR5B, WDR7, WHAMM, WHRN, WIPI2, WNT9A, WTIP, XPA, XPC, XPR1, XRRA1, YIPF3, YPEL1, YWHAG, ZBTB11, ZBTB33, ZBTB43, ZBTB5, ZBTB7B, ZC2HC1A, ZC3H10,
ZC3H14, ZC3H8, ZCCHC2, ZDHHC24, ZDHHC7, ZDHHC9, ZEB1, ZER1, ZFAND4, ZFAND5, ZFAND6, ZFP36, ZFYVE1, ZKSCAN2, ZMYM5, ZNF10, ZNF132, ZNF18, ZNF224, ZNF225, ZNF250, ZNF280C, ZNF284, ZNF322, ZNF324,
ZNF333, ZNF428, ZNF503, ZNF517, ZNF580, ZNF654, ZNF706, ZNF75A, ZNF766, ZNF780A, ZNF783, ZNF79, ZNF84, ZNF862, ZNG1B, ZSCAN25, ZSWIM3, ZSWIM5, ZSWIM6, ZSWIM8, ZXDC, ZYG11B

Down-regulated or lower (672):
AADAT, ABCB7, ABR, ACTR3, ADA, ADCY7, ADCY8, ADD2, ADGRF1, ADH5, ADORA2B, ADPRHL1, ADRA2B, AFAP1L1, AFG2A, AGBL5, AGK, AGPAT5, AIMP1, AKT3, ALG14, ALKBH8, AMIGO2, AMMECR1, ANLN,
ANO1, ANO4, ANP32B, ANP32E, ANTXR1, ANXA3, AP1S1, APIP, APOC1, APOO, APOOL, ARHGAP11A, ARHGAP19, ARHGEF19, ARHGEF2, ARHGEF25, ARHGEF39, ARL4C, ARL6IP6, ARRB1, ARSJ, ARTN, ASB1, ASB2, ASF1B,
ASIC1, ASPM, ATAD2, ATL2, ATP9B, AURKA, AZIN2, B3GLCT, B4GALNT1, B4GALT2, B4GAT1, BACH2, BARD1, BCCIP, BCLAF1, BDH1, BEND4, BIRC2, BIRC3, BIRC5, BRCA1, BRCA2, BRIP1, BRMS1L, BUB1,
BUB1B, BUB3, BUD13, BZW2, C11orf58, C1QTNF1, C2CD2, C5, C9orf40, CARD10, CARMIL2, CAV1, CAV2, CBX3, CCDC102A, CCDC138, CCDC18, CCDC43, CCNA2, CCNB1, CCNB2, CD83, CDC23, CDC25C, CDC27,
CDC42EP1, CDCA2, CDCA3, CDCA4, CDCA8, CDK1, CDK2AP1, CDK5RAP2, CDKN2C, CDKN3, CDT1, CENPA, CENPE, CENPF, CENPH, CENPL, CENPM, CENPN, CENPQ, CENPU, CEP135, CEP55, CFH, CHD6, CHDH,
CHEK1, CHRAC1, CHRM4, CIB2, CILK1, CKAP2, CKAP2L, CKAP5, CKS1B, CLPP, CLSPN, CNIH1, CNTLN, COA6, COBLL1, COIL, COL27A1, COMMD4, COQ3, CRYZ, CSDE1, CTCF, CTPS2, CUEDC2, CUL5,
CWC22, CXCL1, CYP4F22, DARS1, DBF4B, DBN1, DBNDD2, DCHS2, DCK, DCLRE1C, DCTN4, DDIAS, DEF6, DEK, DENR, DEPDC1, DEPDC1B, DHDDS, DHFR, DHRS2, DHTKD1, DHX35, DIAPH3, DLGAP5, DMBX1,
DMKN, DNA2, DNAJC17, DNMT3B, DOCK2, DPYSL5, DR1, DRAM1, DTD1, DTNBP1, DTX3, DTYMK, DUSP9, E2F2, E2F3, E2F7, ECPAS, ECT2, EEF1AKMT2, EFCAB11, EHBP1L1, ELF4, ELFN2, ENG, ERI2,
ERRFI1, ESCO2, ESD, ESPL1, ESRP1, ETS1, ETV6, F3, FAM204A, FANCC, FANCI, FBLN1, FBXO5, FCHSD2, FGFBP1, FIRRM, FMNL1, FMNL3, FOXF2, FOXM1, FRMD4A, FST, FUOM, FXR1, G2E3,
GABRD, GAR1, GAS2L3, GEN1, GIPC3, GJB2, GJB3, GMPR, GNB4, GNE, GOLGA7B, GPAT3, GPN1, GPR161, GPR162, GPSM2, GRPEL2, GRSF1, GSTO1, GSTO2, GTF2IRD1, GTF3C6, GTSE1, H2AZ2, HASPIN,
HAUS1, HDAC1, HDAC7, HDAC9, HIKESHI, HIP1, HIRIP3, HJURP, HMGA2, HMGB1, HMGB2, HMGB3, HMMR, HNMT, HNRNPA1, HNRNPUL1, HOMER2, HOMER3, HOXC8, HS6ST2, HSBP1, HSPA2, HSPB6, ICE2, IDH3G,
IER3IP1, IGF2BP1, IGF2BP2, IKBKE, IL17RB, INCENP, INHBA, INTS14, IPO5, IPO8, IQGAP3, IRX4, ITGA5, ITGA6, JADE2, KATNAL1, KBTBD2, KCNN4, KCTD15, KDELR3, KHDRBS1, KIAA0040, KIF11, KIF14, KIF18A,
KIF20A, KIF20B, KIF22, KIF23, KIF24, KIF2C, KIF3C, KIF4A, KIF5B, KIFC1, KIRREL1, KLHL5, KMT5A, KNL1, KNSTRN, KNTC1, KREMEN2, KRR1, LAMB4, LARP1, LDLRAD3, LGALS1, LHX2, LIMD2, LIN52,
LLGL1, LMNB1, LMNB2, LMO7, LOC102724560, LRFN1, LRIG3, LRP12, LSM14A, LSM2, LSM4, LTBP3, LZIC, MACROH2A2, MAD2L1, MAP2K6, MAP3K20, MAP4K5, MAPK11, MAPK3, MAPK9, MCPH1, MCUB, MDM2, MED24,
MELK, METTL4, MGAT5B, MIS18BP1, MKI67, MKS1, MLH1, MLLT10, MMACHC, MMADHC, MMD, MMS19, MNX1, MORN4, MPP3, MRE11, MRPL13, MRPL15, MRPL19, MRPL41, MRPL51, MRPS15, MRPS16, MSANTD3, MSI2,
MSL1, MT1F, MT2A, MTBP, MTFP1, MTG2, MTMR11, MTMR12, MTMR2, MTMR4, MTPAP, MVB12A, MVB12B, MYBL1, MYEF2, MYL6B, MYL9, MZT1, NCAPD2, NCAPD3, NCAPG, NCAPG2, NCAPH, NCOA3, NCS1,
NDC80, NDE1, NDUFA9, NDUFC1, NDUFS1, NDUFS2, NEDD1, NEK2, NEK7, NELFCD, NEMP1, NES, NEURL1B, NFATC4, NFE2L3, NKX1-2, NME6, NMU, NRARP, NRM, NSD2, NSMAF, NT5DC2, NTPCR, NUAK1,
NUCKS1, NUDT1, NUDT21, NUDT5, NUDT8, NUF2, NUP155, NUP205, NUP62, NUP88, NUSAP1, OAF, OIP5, OMA1, OTULINL, PALM2AKAP2, PARPBP, PAXIP1, PBK, PBX2, PCLAF, PCOLCE, PDCD2L, PDCL, PDE4A,
PDGFC, PEF1, PEMT, PEX10, PEX26, PGF, PHAX, PHF13, PHF19, PIGK, PIK3AP1, PIMREG, PKMYT1, PKN3, PLAGL2, PLEK2, PLEKHG2, PLK4, PLXND1, POC1A, POGLUT3, POLE, POLK, POP7, POPDC3,
PPFIA3, PPIL3, PPP4R1, PPP5C, PRC1, PRDX2, PRELID3B, PRELP, PROCR, PRR11, PRTFDC1, PSMG2, PSTPIP2, PTBP3, PTPRA, PTPRB, PTPRE, PTS, PTTG1, PXDN, QNG1, QSER1, RAB27A, RAB29, RAB33B,
RAB3B, RACGAP1, RAD18, RAD51AP1, RAD51D, RAI14, RAPGEF1, RAPGEF5, RASGRF1, RBL1, RBM24, RFC3, RFFL, RGS19, RGS3, RHEB, RHNO1, RHOA, RIMS3, RNASEH2B, RNF157, RNF2, RPL26L1, RPL39L, RPS19BP1,
RRM1, RRM2, RTKN2, RUMY4, S100A2, SACK1D, SAMD10, SAPCD2, SASS6, SCMH1, SCNN1B, SCNN1G, SEPHS1, SEPTIN3, SERTAD4, SFXN2, SGCE, SGO1, SGO2, SH3TC2, SIM1, SKA1, SKA2, SKA3, SLC12A7,
SLC12A8, SLC1A3, SLC25A15, SLC2A6, SLC5A1, SMARCAD1, SMARCB1, SMARCC2, SMC1A, SMC4, SMIM13, SMIM44, SMOX, SNW1, SNX9, SORBS3, SPAG5, SPNS1, SPRED1, SPRED2, SPRY2, SRC, ST3GAL5, STEAP3, STIL,
STK39, STMN3, STOML2, STRBP, SUDS3, SUMO2, SYDE1, TACC3, TACO1, TADA3, TAF4B, TAFA4, TBL1X, TBL1XR1, TCF19, TCHP, TDRD3, TEAD4, TEX15, TGIF2, THBS1, THUMPD1, TICRR, TIMM21, TLCD3A,
TLX2, TM4SF18, TMCO4, TMEM200B, TMEM237, TMEM92, TMEM94, TMPO, TMTC4, TMX3, TNNT1, TNRC6A, TOP2A, TOPBP1, TPM4, TPX2, TRAF3IP3, TRIB2, TRIL, TRIM65, TRIM7, TRIP13, TRMT5, TRUB1, TSLIG3B,
TSPAN18, TTF2, TTK, TUB, TUBB4A, TUBGCP2, TUBGCP3, TXNRD2, TYMS, TYRO3, UBA2, UBASH3B, UBE2C, UBE2Q1, UBE2T, UBE2Z, UBL4A, UGP2, USP1, USP18, VBP1, VPS54, WASF2, WBP4, WDHD1,
WDR12, WDR54, WDR76, WEE1, WWP2, XPOT, YEATS4, ZBTB39, ZC3HC1, ZCRB1, ZDHHC20, ZMYND8, ZNF217, ZNF22, ZNF318, ZNF32, ZNF365, ZNF367, ZNF496, ZNF689, ZWILCH, ZWINT

Study: GSE82032
